Set: CCNB1
Species: Homo sapiens
Database: Harmonizome dataset LINCS L1000 CMAP CRISPR Knockout Consensus Signatures
Description: cyclin B1. The protein encoded by this gene is a regulatory protein involved in mitosis. The gene product complexes with p34(cdc2) to form the maturation-promoting factor (MPF). Two alternative transcripts have been found, a constitutively expressed transcript and a cell cycle-regulated transcript, that is expressed predominantly during G2/M phase. The different transcripts result from the use of alternate transcription initiation sites. [provided by RefSeq, Jul 2008] (NCBI Entrez Gene Database, 891)
Link: https://ncbi.nlm.nih.gov/gene/891
Set type: gene perturbation
Association: gene-gene associations by differential expression of gene A following perturbation of gene B
Measurement: gene expression by L1000 assay

Increased expression (248):
RPS4Y1, LTF, AZGP1, LCN2, CYP1B1, S100A8, S100A9, MGLL, SFRP1, CRISP3, PDZK1IP1, NT5E, CA12, TACSTD2, PDGFC, IPO13, G0S2, CDKN1A, FLRT3, MT1G, COCH, CCL20, CCN2, SMS, MT1HL1,
PLBD1, SERPINB2, TGFA, CD9, TM4SF1, KRT15, PHLDA2, H2BC5, RDH11, PEG10, ANPEP, AHNAK2, IL1B, INAVA, S100A11, CPM, QPRT, LPIN1, MICAL1, NPC2, PYCARD, HSPB1, PIEZO1, TPSAB1, MT1X,
ITGA3, BTG2, MAGEA3, PYGB, MMP7, ECM1, UFM1, MT1H, MVP, TMEM45A, DEFB1, ZNF185, KLK3, KLK2, RFTN1, SERPINE2, KRT7, TRIB2, ACSL1, GAPDH, CHAC1, PLAAT3, RND3, ALDH1A3, CEACAM6,
CHPT1, ZFP36L1, LAMP1, MT1E, DRAM1, SOX9, SLC18A1, BCL2L1, GSTP1, SEC62, IGLL1, APOD, CRYAB, LYPD1, H2BC12, PSAP, S100A12, KRT14, SYNE3, NEU1, BTG1, PITX3, CD74, SERPINA5, SERPINA1,
MDK, PPP1R3C, SLPI, ADCY9, POLR2D, GSDME, PABPC4, PRKCI, HMOX1, MSMB, PLAAT4, CTSD, OPN3, TSPO, DLK1, DKK1, IL7R, KLK11, NUPR1, MAP4K4, PTK2B, GPRC5A, GATA2, TBX3, GPX1,
DNAJB2, PMEPA1, WWTR1, VNN1, GABRP, MET, EIF5B, DPP4, PRSS8, ELOVL1, PPP1R7, NPY, RAP2B, ASS1, CD37, HDLBP, HSD17B12, EMP3, MYO5A, FN1, MMP9, ALOX15B, SIRPA, UXS1, ASAP2,
ABCC4, CITED2, SCPEP1, STK38, EIF1AY, TNFRSF10B, CD19, CDC42EP3, ALOX5, MLPH, NAV3, TUBB6, ACSL3, BBOX1, STK26, ACP3, JUP, LEF1, PRKAR2B, TP53I3, VPREB1, CYP51A1, SLC2A6, MYO6, SERPINH1,
MRC2, NSDHL, IGF2R, NPC1, CFB, PDLIM4, CCNB2, STK24, MT2A, AKR1B1, CSRP1, LIMS1, SIRT7, ELF5, TNFRSF12A, MARK4, CEMIP2, FSCN1, CYP27B1, TMBIM1, SMAD3, HSPB8, HOXB2, MZB1, MT1F,
FHL2, BLVRB, COL9A2, WNT5B, MATN2, KDM5D, TRPS1, EHD2, COTL1, ADAM9, VGLL4, GRINA, CHST15, PRDX1, BBLN, IFRD1, RARRES1, SPART, KANK1, SSBP2, VPREB3, TUBA4A, CD44, MAOB, PERP,
ITGB4, ZMYND8, NCF1C, CRYBG1, ARHGAP6, VEGFC, WBP2, SCAND1, MINK1, KRT23, SSR4, MFSD12, SCNN1A, OSBPL3, GEM, HS3ST3A1, VLDLR, CD55, ADAMTS1, RNF111, PLA1A, SH3BGRL3, TIMP1

Decreased expression (250):
CCNB1, XIC, ASPN, GRIA2, DHFR, NRN1, PTTG1, CDKN3, SRSF1, GOLGA8A, PRIM1, GPM6A, CCNA2, MAP7, SEMA6A, TMPO, DIMT1, PBK, GGH, DLGAP5, GINS1, MRPS27, TMSB15A, GUSBP3, LGR5,
SRSF6, LMNB1, STMN2, DUT, SNAP25, SCAMP1, CA2, SLC30A5, IFIT1, MAD2L1, PURA, RUFY3, GNAS, PTPRD, COMMD10, P2RY14, ARB2A, OLFM1, RFC4, PDLIM3, ACKR3, TAF9, CDC45, NUSAP1, CPVL,
ANOS1, SLC26A2, REEP1, WDR41, NCAM1, MAP2K6, FMO3, HOMER1, COL10A1, LANCL1, PBX1, CHGB, COL3A1, NDUFS4, OIP5, HADHA, BTF3, HMGCS2, C1QTNF3, MPPED2, CASP2, PJA2, NUP107, APOLD1, MSX1,
TRIP13, AGGF1, MCCC2, CDCA4, THAP12, MCM6, PPA2, HNRNPL, ZFPM2, SOX11, CPS1, IFNGR1, PPWD1, TSPAN6, ELN, HMMR, ADH1B, RPA3, NSA2, TRMT5, ACD, SRSF7, HACD3, HMGB2, AKAP7,
ERBIN, CSTF2T, HSD17B4, CCNE2, TMEM70, ENPP4, HSPA14, LUM, MTREX, SPARCL1, BMP7, NAP1L3, RCN2, BEX3, ABHD6, KIF20A, NUDT21, TAF9B, CD36, AREG, C2CD5, RPS6KA5, GINS2, HPF1, SMC2,
CHN2, ANKRA2, POLE2, BTBD3, INA, RAD17, EIF5A, SH3GL3, TBCA, PCSK6, UGT2B15, FBXO11, RMI1, F2RL1, PCSK1, NQO2, FEN1, F3, ENO2, MYT1L, H2AZ1, PRC1, PDSS1, SLC25A46, SAXO6,
NUP37, CDC42, PARPBP, CD302, TCF4, COX7C, FABP4, COPS4, RGS1, TOX, NAIP, ZWINT, ZSCAN31, FAM169A, ENPP2, SEPHS1, EEF1A2, FBXO5, TRAPPC13, BEX1, MARCKS, SELENOP, ERAP1, TMEM14A, FUT9,
SH3GL2, PGAM1, PPID, TPD52, CAMTA1, TSPAN7, USP1, TMEM50B, TSPAN13, SLC38A1, ATP5F1C, CHEK2, SREK1, NSL1, CDC42SE1, ITM2A, SLC37A4, MRPS28, MCM3, DDX46, PON3, FYB1, DEK, B4GALT6, ANO1,
GTF2H2B, TBC1D30, FRZB, FXYD6, XRCC4, HS3ST1, LSM6, TCEAL2, MAT2B, ZFYVE16, NTS, F12, ST18, KRT13, NMU, GARS1, TTK, SELL, SKP2, CDKN2C, ADH1C, SPARC, CEP43, SUCLG1, CKS1B,
DKFZP586I1420, RUSC1, RTN1, PLP1, CDK1, ATG3, CSE1L, DNM3, GAS1, CYP2C8, EXOSC9, KLF9, KIF2A, ARPC5, SET, FGL2, RRM1, FKBP5, CDC23, CYB5R4, MCM5, GOT2, SUB1, PCLO, CYP2J2
